CPC008 HEPG2 6H-vu0365114-2-10.0
Homo sapiens, Enrichr library LINCS L1000 Chem Pert

Set type: genes differentially expressed after treatment with a drug or compound
Resource: https://clue.io/

Up-regulated or higher (92):
ADAM11 AK2 ALG8 ANGPTL2 AOX1 APMAP ASIC2 ASPN ATP11A ATP2B1 BAHCC1 BLVRB BNIP3 BOP1 CACNG4 CACNG5 CALM1 CBX3 CCL19 CCND2 CDC40 CDK10 CDT1 CDYL CEP104
CEP72 CHAT CHMP1B CLN5 CLN8 CNPY2 CORO1A CRADD CTBP2 DDX18 DEXI DKK3 DNAJC22 DOK4 DUT DYSF ECEL1 EEF1D EIF4E EIF6 ELF5 FGF5 FOXI1 G6PC2 GAA
GTSE1 H2BC4 H3C11 HEBP1 HLF HLTF HMGA2 HNF4A HNRNPF HOMER2 HRC HTR5A HTT IFNA2 IKBKE ITGB2 JPT2 KIF5C KLF3-AS1 LINC00115 NUDT7 NXT1 PDHX PEX1 PGM1
PLEKHH3 PMVK PTPRF RAB5A RAD51C RAP2A RC3H2 RITA1 SH3BP5 SLC5A6 SMAD3 SPAG7 STK10 TCERG1 TCF3 TJP1 ZNF287

Down-regulated or lower (71):
ABCA6, ABR, ACTL7A, AIMP1, AKTIP, AOAH, ARAP2, ASMT, ATF5, ATP6V0E1, AURKA, BAX, BRD3OS, CCR1, CDK1, CHD3, CTTN, DHX9, DKFZP434A062, DNAJB1, DPT, DRD1, DSP, DYRK2, EHD2,
ELK4, ETF1, GFAP, GJB5, GYG2, HNRNPL, HUNK, ICAM3, IFT122, IGF2BP2, IGFBP1, IGFBP2, KLK8, LHCGR, LONP2, LSM14A, MARS1, MCOLN1, MPP3, NEU2, NR4A3, PDIA6, PGAM1, PGGHG, POLR1HASP,
PRKCI, PSMD10, RRN3, TAFAZZIN, TEAD3, USP29, WASHC3, ZNF821, ZNF83, ZNF839, ZNF84, ZNF93, ZNHIT1, ZNRF4, ZP2, ZPBP, ZRSR2, ZSCAN12, ZSCAN16, ZYX, ZZEF1
